# Safrole-488 mg/kg in Corn Oil-Rat-Liver-3d

Organism: Rattus norvegicus
Source: Enrichr library DrugMatrix
Set type: genes differentially expressed in rat or human cells and tissues after a compound
Resource: https://ntp.niehs.nih.gov/drugmatrix/

Up-regulated or higher (292):
Mrpl14, Psma5, Decr1, Cyp1a1, Psmd13, Hikeshi, Eef2, Aifm1, Psma1, Mrpl17, Psmc5, Bkgd, Psmd12, Acox1, Slc25a3, Gch1, Ap2m1, Taldo1, Usp5, G0s2, Acta2, Prdx1, Rbbp7, Pon1, Paics,
Srsf5, Hspe1, Psme4, Fam3a, Ctsd, Atf3, Cavin3, Tpt1, Psmd2, Bag3, Slc22a18, Ciapin1, LOC120102456, Cbs, Lamp2, Pold4, Tmem135, Ccs, Tpsb2, Mlycd, Akr1a1, Idi1, Dhtkd1, Acsl4, Tmem134,
Tmem205, Cyp3a18, Acadvl, Arhgef7, Snx3, Psmb3, Enpp2, Nploc4, Rps8, Atp6v1f, Sccpdh, Ipo7, Rab5if, Ndel1, Suclg1, Acadl, Hmgcr, Wdr45, Auh, Cpt2, Serp1, Dynll2, Sar1b, Orm1, UGT1A6,
Galnt11, Osbpl9, Rdh16, Abcb6, Osgin1, Psma4, Aox1, Hadhb, Ifrd1, Pgrmc1, Cmbl, Ephx1, Ubqln1, Haao, Ebpl, Alas1, Tjp1, Vnn1, Tcp1, Dnajc3, Timm17a, Tmed9, Rab11a, Cyp3a23-3a1, Comtd1,
Hprt1, Fabp2, Ehhadh, Tm9sf2, C10h5orf15, Ubl3, Pitrm1, Nqo1, Ctsl, Sod2, Psmc4, Chpt1, Gstm1, Gsta3, Gfm1, Ugdh, Phlda3, Bola1, LOC302085, Cyp3a9, Ide, Bcap31, Gclc, Fbp1, RGD1564906, Cacybp,
Fmo5, Psmd11, Psmd4, Minpp1, Pbld1, Atp6v1c1, Afg3l2, Gpx2, Nit1, Lrpprc, Hmgcs1, Slc3a2, Psmc1, Usp14, Vdac2, C1qbp, Arpin, RGD1561181, Vmp1, Msmo1, Pef1, Cyp1a2, Slc25a20, Slc20a1, Icam1,
Manba, Gclm, Stradb, Hoga1, Hspb8, Hspa5, Rpl12, Gars1, Zfp354a, Atg101, Rheb, Akr7a3, Exosc4, Cyp2c22, Akr1d1, Hspa8, Sod1, Bola3, Gsta2, Insig2, Canx, Tmem150a, Psmd3, Abcc2, Rnf139,
Stbd1, Reep6, Ptpn21, Pnpla2, Ak3, Rbis, Rexo2, Apoa1, Mrps18b, Sult1e1, Cycs, Abcb11, Enc1, Ran, Ccdc47, Ugt2b15, Azgp1, Ppm1a, Ak2, Gadd45a, Acaa2, Npm1, Psmd5, Glyatl2, Marchf6,
Dhdds, Stip1, Chordc1, Ppcs, Psmd9, Creg1, Srsf11, Psmc2, Adtrp, Atp5pb, Ftcd, Vps29, Prps1, Acaa1b, Serpina10, Cyb5a, Rbm8a, Rps19, Pdk4, Tubb4b, Sdf4, Gstt3, Tsku, Plaa, Psmb2,
Mdh2, Cyp2c6, Gamt, Clu, Me1, Rpl6, Amacr, Ces1c, Inpp5b, Zwint, Tbce, Psma6, Bsg, Nudt7, Psmb7, Nme1, Psma2, Ets2, Cltc, Depp1, Cyp51, Eci3, Abcc3, Akr1c14, Ddx27,
Nae1, Etf1, Lactb2, Slc38a2, Lgals8, Dhrs3, Ppp1cb, Rad23b, Esd, Rraga, Sdcbp, Ppp4r3a, Rpsa, Irak1, Dpys, Vps26a, Uqcrc2, Jun, Nipsnap1, Lamtor1, Dlat, Gsr, Timm23, Dstn, Tat,
Cyp2c11, Vdac3, Urah, Cidea, Timm13, Tprg1l, Ppa1, Klf6, Pyroxd2, Psmd6, Pcbp1, Nedd8, Herpud1, Slc22a1, Fth1, Tmem14c

Down-regulated or lower (308):
HSD3B, Map2k5, Aadac, Cxxc5, Rarres2, Aif1, Pemt, Atp5mc3, Sult2a1, Cox7b, Pmvk, Tm4sf4, Aspg, Cd14, Lipc, Arf5, Nsdhl, Ppdpf, Eef1b2, Apcs, Ccl6, RGD1309362, Lman1, Banf1, Cd74,
Prkd3, Prdx4, Stap2, Cdh1, Cyp4f6, Fads2, Wbp1l, A2m, Atp5mc2, Ankrd13c, Tln2, Stat3, Nt5e, Srd5a1, Dgat2, Txn1, Ltap1, Tmem176a, C1qa, Clec4f, Rps17, Mtarc1, Reln, C4bpb, Cyp2a2,
Hrg, Itih3, Nrep, Vtn, Alcam, Dapk1, Csrp1, Ddx6, Arhgef19, Tram1, Aldh3a2, Cfi, Bri3, Capn15, Ndufs7, Tsc22d1, Uqcrh, Serpina3c, Perp, Plpp3, Khk, Kmo, Nme2, Pgap6, Swi5,
Fbxo9, Upb1, Prodh2, C1qb, C3, Tmem256, Smad5, Adora3, Pgrmc2, Slc66a2, Rbp1, Slc40a1, Bckdhb, Cstb, Arg1, Rpl10a, C18h18orf32, Ugp2, Ndufb10, Ldha, Gnpnat1, Psmg1, Apoe, Apoa2, Slc37a4,
Mrpl16, Ltbp4, C1qc, Fgb, Cpn1, Adipor2, Fabp1, Csad, Tacr1, Fetub, Slc19a2, CES5, Slc6a13, Rps11, Sult1a1, Slc10a1, Hp, Zfp36l1, Mgat4b, Zfand6, Sub1, Acsl1, Fabp7, C2, Plac8,
Hsd17b6, Tagln2, Fmo1, Dpyd, Nnt, Notch2, Hacl1, Vkorc1, Gldc, Calm2, Fcna, Serping1, Plg, Nit2, Acly, Oaf, Sert1, Stmn1, Abcc6, Atp5mf, RT1-Da, Hal, Rnls, Rpl10, Tmed7,
Cela1, Cdip1, Plaat3, Tpcn1, Dab2ip, Gucy1b2, Fasn, Pxmp2, Npc2, Cpb2, Serpina3n, Ibsp, Mpst, F5, Vps51, Dnase1l3, Prodh1, Mmp2, Cisd1, Nfib, Yipf1, Pttg1ip, Dmgdh, Tyrobp, Nlgn2,
Tst, Dram2, Rnase4, Sparc, Rcl1, Cpq, Selenow, Gckr, Hmga2, Mrpl15, Col18a1, Pabir1, Gls2, Cth, Itih4, Pck1, Micos10, Baat, Adh1c, Ldhal1, Sec11a, Ahcy, Comt, Apoc1, Msrb1,
Rab29, Snw1, Rida, Tmem97, Apoa5, Abca8a, Gc, Cd1d1, Psmb10, Pecr, Glul, Dnajc15, LOC100910973, Stat2, Shmt2, Hacd2, Pah, Ctsf, Nipsnap3a, Smpd1, Ndufa3, Scp2, Acss2, Mgat3, Rps6,
Cxcl12, Ppp1r3c, Glod5, SULT1C1, Ca3, Pklr, C4bpa, Rps15, Mpc1, Mpnd, Lrp1, H1f0, Cyp7a1, Cdo1, Tspan12, Serpina11, Macrod1, C9, Ndufb5, Wfdc2, Tbca, Lage3, Alb, Mgst1, Cp,
Pccb, Dlc1, Kcna2, Msl2, P4hb, LOC120101643, Urod, Carhsp1, Nptxr, F10, Prph, Mrpl41, Hao2, Avpr1a, Hadh, Gnmt, Fahd2a, Lcat, Spp2, Rdh11, Scn4a, Mtarc2, Myh9, Selenop, Pnp,
Slpi, Ndufb8, Amfr, Mcee, Furin, Babam2, Ang, Slco2b1, Popdc2, Asgr2, Copz1, Stac3, Pigr, Gk, Echs1, Asic3, Scarb1, Gbe1, Mrps5, Rps3a, Vegfa, Mat2b, Cops9, Serpina3m, Serpind1,
Col4a1, Selenof, Cd302, Ghdc, Rpl39, Pts, Mif, G6pc1
